Organism: Homo sapiens
Source: Harmonizome dataset CM4AI KOLF21J CRISPRi Gene Perturbation Atlas
Set type: gene perturbation
Association: gene-gene perturbation associations by differential expression of gene A following perturbation of gene B
Measurement: gene expression by RNA-seq

Increased expression (238):
VAV1, FAM110D, DGAT2L6, RASSF10, LMOD3, TAGAP, ARHGAP15, C1QTNF1, MAB21L3, F7, C3orf80, ITGA10, ZMYND12, ITIH4, KLK11, TSHR, SULT2A1, PVALEF, TMOD4, PCDHGA9, LGALS2, S100A14, KLRK1, HCRTR2, TNFRSF6B,
PGAM2, GABRA6, ADH1B, MUSK, ASB12, APLN, ZFP57, OSR2, GLUD2, NDST4, ZNF662, NCKAP1L, PGBD4, NMUR2, HES2, SLC10A6, PODN, EBI3, RBP4, PITX3, MYH7, HBZ, LRRC61, BHLHE40, B3GALT2,
PCDH8, GNAT2, TDRD9, UBA7, CX3CR1, C8orf74, NPC1L1, FAM246C, ASB9, BDKRB1, OSTN, SYT15, PGLYRP1, CIMAP1B, GLIPR1L2, RUNX3, TMPRSS6, TAF9B, FMOD, C20orf204, LY6L, RTL9, MINAR2, G6PC1, NSG2,
IRAG2, DUSP8, SH3TC1, NPIPB9, TMEM235, FOXD1, DDX43, FAM153A, TEX101, SLC22A10, ZNF503, GPR52, ROBO4, CAPN11, PCDHA8, OAS1, CBLN3, ADRB3, DAO, TRIM60, IRF8, PCDHB13, DTHD1, CCIN, SLC46A2,
CYP2D6, CHI3L1, DRD2, PEBP4, HRCT1, HUS1B, PAGE4, SLC6A13, WFDC6, CAMK2A, NANOGNB, SYNE3, EFCAB3, DYDC1, OXGR1, CLEC18B, ABCG8, KISS1, HOPX, CCNI2, SLC38A3, SLC38A8, EFCC1, CTSS, OTOP2,
B4GALNT1, DMRT1, FCRL4, KCNA2, ZC3H12D, RIPPLY2, LY96, TM4SF19, MUC7, LRRK2, KCNK9, SYTL4, ZNF831, PRAP1, VWC2L, CFI, TMEM81, LCP2, RAB7B, ANXA8, SLX1B, PSMA8, DSC1, DMRTC1, ACKR2,
HS3ST6, PLEKHS1, NRGN, ECM1, DYTN, C1orf146, CFAP300, CD37, ZNF8, PHYH, ATR, DAAM1, H4C6, LMTK1, PLA2G10, ZNRF1, REEP1, RBM47, SGK2, SPATA18, IL15RA, OSCAR, CEACAM19, GGN, C5orf47,
DAD1, EXOSC9, RBPMS2, TMEM139, AHCYL1, SCAND1, CCDC110, ARHGAP10, BGN, EIF4B, DACH1, NBPF9, APOL6, LRRC3, DPY19L1, FCHSD2, PANK2, TTC39C, UBC, PLAGL1, USE1, SEPTIN7, TMEM17, IPO5, CLDND1,
SF3A3, ZNF703, USP50, AFF4, DTX4, SLC52A2, AMBRA1, GLCCI1, FKBP14, GABARAPL1, CRLF2, MYADM, PIP4P1, BCL2L14, RNF126, TLE5, HMGA2, HID1, ENY2, GPRASP2, ENTPD6, CPXM1, NDUFV3, ARF3, NSF,
TIMCC, P4HA1, CHD9, TYW2, F3, GRID1, BLOC1S6, C19orf84, RNASEH2B, APRT, TNKS, ARHGAP35, TRMT44

Decreased expression (123):
RHOU, TOR4A, PCDH9, LOC124902694, LEMD1, MAP3K6, SGPP2, DNAH2, VWC2, TMIGD2, TMIGD3, DPEP1, C5orf63, ACSM1, PRSS51, PTAFR, LRG1, ALDH8A1, TNFSF4, ABI3BP, EIF3CL, PTGER2, ABCG5, ICAM4, DNAH8,
A1CF, C11orf86, ADAD2, SLC5A1, CARD18, AMH, HAPLN2, C1QL3, OVOL1, ZNF446, CDH26, TBC1D3L, GOLGA6L10, NAT2, KCNA5, MEIS1, ULBP3, AGXT2, GSDMA, MS4A6E, DPRX, GABRB2, SCT, TFPI, SLC6A12,
GLRA1, HHLA1, TRAPPC14, LGALS1, GOLGA6L9, DEGS2, MVK, SLC25A12, TSPAN33, NOPCHAP1, SDC1, GADD45B, DAZAP2, SLC25A35, FCHO1, GLG1, EVC, ERRFI1, LIMK1, MIPOL1, PTGIS, TEX9, SSPN, KANK4, MYRF,
LYG1, TCIRG1, EIF6, EFR3B, ZNF92, FURIN, TMEM269, ARC, MYO1C, SNAI1, C1orf53, ADGRD2, AGO3, GPM6A, TUBE1, CPT1B, MED19, ODAD4, NOL4, KRT10, ADGRG5, MCM3AP, RABGEF1, TRRAP, ZBED8,
BCL2L10, ARSL, RNFT2, KCNG2, EBF1, BSN, NCAPD3, NUDT16, RPGR, COA4, ARHGEF2, C6orf47, HNRNPAB, ALG5, NELFA, FABP5, MED9, RIC8B, GPATCH2, FSIP1, SERPINE2, RPL31, TOM1L1

Gene list: TP63
tumor protein p63. This gene encodes a member of the p53 family of transcription factors. An animal model, p63 -/- mice, has been useful in defining the role this protein plays in the development and maintenance of stratified epithelial tissues. p63 -/- mice have several developmental defects which include the lack of limbs and other tissues, such as teeth and mammary glands, which develop as a result of interactions between mesenchyme and epithelium. Mutations in this gene are associated with ectodermal dysplasia, and cleft lip/palate syndrome 3 (EEC3); split-hand/foot malformation 4 (SHFM4); ankyloblepharon-ectodermal defects-cleft lip/palate; ADULT syndrome (acro-dermato-ungual-lacrimal-tooth); limb-mammary syndrome; Rap-Hodgkin syndrome (RHS); and orofacial cleft 8. Both alternative splicing and the use of alternative promoters results in multiple transcript variants encoding different proteins. Many transcripts encoding different proteins have been reported but the biological validity and the full-length nature of these variants have not been determined. [provided by RefSeq, Jul 2008] (NCBI Entrez Gene Database, 8626)
